Organism: Homo sapiens
Source: Harmonizome dataset Tahoe Therapeutics Tahoe 100M Perturbation Atlas
Set type: drug perturbation
Association: gene-drug perturbation associations by differential expression of gene following drug perturbation
Measurement: gene expression by RNA-seq

Increased expression (100):
FN1 CYP1B1 TMEM156 PTGS2 ITGA1 ITGA2 FNDC3B ATP2B1 EXT1 HIPK2 NRP1 SFTPA2 CD109 SOS1 EREG TBC1D8 MAP1B P4HB TXNIP SMAD3 ASPH PHLDA1 AKAP12 CRIM1 YWHAZ
ERO1A VEGFA STC2 MYH9 HIVEP2 VEGFC OSMR ARHGAP35 NR3C1 HMGA2 SVIL CAMK1D TXNRD1 H1-0 ANKRD28 NFE2L2 GLIS3 NPAS2 PLOD2 SPTBN1 KMT2E SSH1 MCTP2 GBE1 PITPNC1
MKI67 PRRC2C AGPAT4 AHRR NFATC2 CENPF TIPARP FOS SYNJ2 B2M IL6ST HSP90AA1 KLHL5 ESYT2 LMNA FAT1 MAPKAPK2 KDM2A FNBP1 P4HA1 CDH11 MGAT5 EFNA5 ABCA1 RUNX1
RUNX2 PTK2 SGMS2 MB21D2 SNX9 LTBP1 ZC3H12C ATP2B4 TOP2A LAMC1 PPP1R15A SSBP2 EEF2 NHS MKLN1 POTEF DSTN IDS RFX2 HSP90AB1 LRP5 RAI14 NAMPT SH3KBP1 ARFGEF3

Decreased expression (100):
TPT1 TMSB10 RPS12 HSP90B1 HNRNPH1 HSPA5 RPL37A PTMA RPL26 RPL31 RPS6 RPS3 RPS27A GAPDH RPS29 CANX RPS8 RPS24 SQSTM1 WSB1 RPL9 INTS6 RPS16 RPL38 EIF1
RPLP1 RPS25 RPL35A RPS23 NAP1L1 RPL36 HLA-B RPL12 IER3 MT2A RPL19 VCL VIM RPL37 RPL13A RPLP2 RPL11 RPS17 ZC3HAV1 RPL34 RPS13 RPL36A RPL23 RPL7A S100A10
RPS5 SLC25A37 TOP1 RPL28 RPS11 RPS15 UQCRB RPL7 AEBP2 CD63 RPL30 RPS20 ACTG1 RPLP0 RPS10 FTL NRG1 MORF4L2 CALR LRRC23 SERPINE2 RACK1 EEF1B2 COX6C NDRG1
RPS27 RPL27 YWHAE HLA-E RPS19 RPS21 HLA-A IFI6 MYL12A EIF2S2 SRP14 RPL32 GNAS KDM3A NR4A1 NACA LARP1B SLC5A3 UBC COX4I1 DDIT3 PNISR RPL36AL EDF1 SCD

Gene list: Oleic acid_SW 900
Oleic acid perturbation in SW 900 cell line (Tahoe Therapeutics)
